CPC019 HA1E 6H-BRD-K96076993-10.0
Homo sapiens, Enrichr library LINCS L1000 Chem Pert

Set type: genes differentially expressed after treatment with a drug or compound
Resource: https://clue.io/

Up-regulated or higher (79):
ABCG1 ABI2 ACBD3 ANKRA2 AURKA BIRC3 BMAL1 C11orf71 CAPRIN1 CCND2 CD44 CDC5L COPZ2 DYSF ECPAS EPHX2 ERG ESR1 FASTKD5 FPGS HLTF HOXD11 HSPA13 IDS IGHM
IKBKB IL16 IL17RC IMPG2 INPP5K ITCH ITGB3 KCND3 KCNK5 KDM4C KLF9 KLHL26 KLRD1 LILRB3 LINC00312 LOC100508797 MAGI1 MAPK14 MECP2 NPEPL1 NPHP4 NR0B1 NR0B2 NR4A2 NTRK2
OGT OR1D2 PDE4DIP PKLR PLSCR2 PPP1R14B PRPF18 PTK2B PTPRJ RACGAP1 RAD50 RBM42 REEP4 RFPL2 RFX1 RPA1 RREB1 SLC29A1 SMYD3 SOX11 SPINK2 SYNRG TADA3 TAF1A TCF7
TMEM109 TRAM2 WSB1 YRDC

Down-regulated or lower (68):
- ADAMTS9 (ADAM metallopeptidase with thrombospondin type 1 motif 9)
- AGL (amylo-alpha-1,6-glucosidase and 4-alpha-glucanotransferase)
- AIF1 (allograft inflammatory factor 1)
- AKIRIN2-AS1
- AKR1A1 (aldo-keto reductase family 1 member A1)
- AKR1C1 (aldo-keto reductase family 1 member C1)
- AMELX (amelogenin X-linked)
- APEH (acylaminoacyl-peptide hydrolase)
- API5 (apoptosis inhibitor 5)
- AQP8 (aquaporin 8)
- ARHGAP25 (Rho GTPase activating protein 25)
- ATP4A (ATPase H+/K+ transporting subunit alpha)
- ATXN7L1 (ataxin 7 like 1)
- BABAM2 (BRISC and BRCA1 A complex member 2)
- BBIP1 (BBSome interacting protein 1)
- CACNB1 (calcium voltage-gated channel auxiliary subunit beta 1)
- CAPNS1 (calpain small subunit 1)
- CCDC181 (coiled-coil domain containing 181)
- CD55 (CD55 molecule (Cromer blood group))
- CD6 (CD6 molecule)
- CEBPE (CCAAT enhancer binding protein epsilon)
- CENPE (centromere protein E)
- CEP164 (centrosomal protein 164)
- CEP83 (centrosomal protein 83)
- CLN8 (CLN8 transmembrane ER and ERGIC protein)
- CPNE6 (copine 6)
- CPS1 (carbamoyl-phosphate synthase 1)
- CPS1-IT1 (CPS1 intronic transcript 1)
- CREBZF (CREB/ATF bZIP transcription factor)
- CSH1 (chorionic somatomammotropin hormone 1)
- CST6 (cystatin E/M)
- CYP2A6 (cytochrome P450 family 2 subfamily A member 6)
- CYP2A7 (cytochrome P450 family 2 subfamily A member 7)
- DDR1 (discoidin domain receptor tyrosine kinase 1)
- DEPDC5 (DEP domain containing 5, GATOR1 subcomplex subunit)
- DHRS12 (dehydrogenase/reductase 12)
- DIAPH1 (diaphanous related formin 1)
- EHBP1 (EH domain binding protein 1)
- EIF2D (eukaryotic translation initiation factor 2D)
- EPHA3 (EPH receptor A3)
- ERG28 (ergosterol biosynthesis 28 homolog)
- ETV6 (ETS variant transcription factor 6)
- FBXW4P1 (F-box and WD repeat domain containing 4 pseudogene 1)
- FPR3 (formyl peptide receptor 3)
- FXYD5 (FXYD domain containing ion transport regulator 5)
- GBE1 (1,4-alpha-glucan branching enzyme 1)
- GFOD1 (Gfo/Idh/MocA-like oxidoreductase domain containing 1)
- GOLPH3 (golgi phosphoprotein 3)
- HNRNPH2 (heterogeneous nuclear ribonucleoprotein H2)
- INPP1 (inositol polyphosphate-1-phosphatase)
- INPP4B (inositol polyphosphate-4-phosphatase type II B)
- KIF20A (kinesin family member 20A)
- MBNL1 (muscleblind like splicing regulator 1)
- NGRN (neugrin, neurite outgrowth associated)
- PGAP4 (post-GPI attachment to proteins GalNAc transferase 4)
- PIK3C3 (phosphatidylinositol 3-kinase catalytic subunit type 3)
- PPP1R17 (protein phosphatase 1 regulatory subunit 17)
- PRKCQ (protein kinase C theta)
- RAB21 (RAB21, member RAS oncogene family)
- RLBP1 (retinaldehyde binding protein 1)
- RPP38 (ribonuclease P/MRP subunit p38)
- SPR (sepiapterin reductase)
- TBC1D31 (TBC1 domain family member 31)
- TEFM (transcription elongation factor, mitochondrial)
- TMED10 (transmembrane p24 trafficking protein 10)
- TMEM248 (transmembrane protein 248)
- TP53BP1 (tumor protein p53 binding protein 1)
- TRIM2 (tripartite motif containing 2)
